Organism: Homo sapiens
Source: Harmonizome dataset Carcinogenome Chemical Perturbation Carcinogenicity Signatures
Set type: small molecule perturbation
Association: gene-small molecule perturbation associations by differential expression of gene following small molecule perturbation
Measurement: gene expression by L1000 assay

Increased expression (4):
- STAP2 (signal transducing adaptor family member 2)
- IGF2BP2 (insulin like growth factor 2 mRNA binding protein 2)
- SKIC8 (SKI8 subunit of superkiller complex)
- DNAJB2 (DnaJ heat shock protein family (Hsp40) member B2)

Decreased expression (18):
- NPDC1 (neural proliferation, differentiation and control 1)
- CCNB1 (cyclin B1)
- POLR2I (RNA polymerase II subunit I)
- PCCB (propionyl-CoA carboxylase subunit beta)
- RNF167 (ring finger protein 167)
- DNAJA3 (DnaJ heat shock protein family (Hsp40) member A3)
- VDAC1 (voltage dependent anion channel 1)
- HEATR1 (HEAT repeat containing 1)
- PARP2 (poly(ADP-ribose) polymerase 2)
- TMEM50A (transmembrane protein 50A)
- NT5DC2 (5'-nucleotidase domain containing 2)
- LIN37 (lin-37 DREAM MuvB core complex component)
- METTL17 (methyltransferase like 17)
- TLE1 (TLE family member 1, transcriptional corepressor)
- ARID4B (AT-rich interaction domain 4B)
- SLC35G2 (solute carrier family 35 member G2)
- BEGAIN (brain enriched guanylate kinase associated)
- FAIM (Fas apoptotic inhibitory molecule)

Set: CRCGN017_MCF10A.WT.HP_24H:I18
xylene mixture (60% m-xylene, 9% o-xylene, 14% p-xylene, 17% ethylbenzene) 10.76 um perturbation at 24 h in MCF10A.WT.HP (Carcinogenome)
